Benztropine (mesylate)_A-172
Homo sapiens, Harmonizome dataset Tahoe Therapeutics Tahoe 100M Perturbation Atlas

Benztropine (mesylate) perturbation in A-172 cell line (Tahoe Therapeutics)

Set type: drug perturbation
Association: gene-drug perturbation associations by differential expression of gene following drug perturbation
Measurement: gene expression by RNA-seq

Increased expression (100):
DCBLD2, SPARC, IGFBP3, NAV1, AHNAK, PODXL, AKAP12, PLAT, VIM, CD44, SERPINE1, COL3A1, FBN1, THBS2, ZBTB20, LOX, LOXL2, MAP1B, HLA-B, COL1A2, TFPI, GLIS3, B2M, NHS, COL5A2,
MX2, CD99, COL5A1, ANXA2, TMSB4X, ITGA2, SEPTIN9, CANX, CTSB, EHBP1, GPC6, HLA-C, FTH1, STAT1, APP, RNF213, EIF2AK2, SUCNR1, PSD3, HLA-A, RAI14, FBXL7, LPP, NFE2L1, SMYD3,
CUX1, HLA-E, MEIS2, PARD3, AHNAK2, NAP1L1, KLF7, TPM3, PRSS23, NT5E, SERPINE2, RIPK1, ARRDC3, ANKIB1, EIF4G2, FLNB, RUNX1, SPTBN1, GSE1, SLC39A11, SBF2, CDC42BPA, DPYSL3, BPTF, RSAD2,
ERRFI1, EFNA5, PARP14, OGA, SLFN5, ANKRD36, LRRFIP1, PPFIBP1, IFITM1, STC1, ADAR, WWTR1, VPS13C, RABGAP1L, IMMP2L, SERPINB6, DSCAM, DOCK5, ATP13A3, ZNF148, CAVIN1, HIVEP3, VEGFA, MAP4, CACNA2D3

Decreased expression (100):
TMSB10 ZFP36L1 TRIO HSPA5 ABL2 HILPDA GAPDH TIMP2 POTEF LDHA ADM ABI3BP TSC22D2 RAB7A RND3 MSI2 ADAM9 PKM NDRG1 FOSL1 IARS1 PRKAG2 SDK1 IFIT2 CTBP2
ABCA1 CENPF FTL JUN HIVEP2 GBE1 NEDD4L AFF4 ETS1 INSIG1 DYRK1A ENO2 OXSR1 INSIG2 FGFR1 RYBP UBTD2 HELZ ZNF207 RICTOR ULK1 SPNS2 RHEB NUP58 RNF24
MXI1 GADD45B FNBP1L PPM1D ESYT2 WSB1 KCNMA1 HBP1 TFG TRA2A PIEZO1 KDM6A TUFT1 CACNB4 ERO1A FOSL2 SERTAD2 LAMA5 RREB1 P4HB PER1 PLK2 TENT4A SEC24A ADARB1
ANKRD30B NFIX LPCAT2 ARF4 TMOD3 ZFP36 RALA FAM107B ARIH1 CRY1 SRSF3 DDIT3 SEC61G CD109 NFKBIA MIMS1 COPA USP3 SLC39A14 RIOK3 DTNA LMNA UBE2H TBC1D12 RNASE3
